# CPC019 A549 6H-BRD-K60757524-10.0

Organism: Homo sapiens
Source: Enrichr library LINCS L1000 Chem Pert
Set type: genes differentially expressed after treatment with a drug or compound
Resource: https://clue.io/

Up-regulated or higher (121):
CLCNKB, AFF3, NSG1, SLC38A6, OSBPL7, HIF1A, HESX1, DYSF, BLTP2, EPS15, TCF20, BTN2A1, SLC30A10, DPF2, SSTR3, KIF22, SQLE, ITGA2B, PPFIBP2, CRTAP, EZR, PSG1, ZNF821, PLP1, TCF3,
INTS9, DTNA, KNG1, PLSCR2, KLHL9, PSEN1, SLC29A1, POLR2I, NCR1, LMO4, MEIS3P1, RPUSD2, GPX1, MT1G, NBR1, ABI2, IFI44L, SNAPC3, MBNL1, CLEC16A, P4HA2, IGF1R, SPPL2B, ATN1, WSB1,
LOC100508797, SDHD, IFT81, PRY, ZNF83, CTBP2, HSPA1L, IL16, CNOT3, NPTN, KHDRBS3, COX7C, HUS1, IGKC, LDB3, CHODL, GATA2, MLN, LY75, HAVCR1, BEX4, ADRA1A, PATJ, PPIA, NABP1,
PTMA, RC3H2, KAT7, PPP4C, DTL, HTR3A, PWP1, IGFLR1, CMPK1, EVI2B, ACHE, SRC, CNOT8, ODR4, CEP104, PLXNA1, NCR3, KDM4A, AOC2, LILRA5, MAP2K2, PLXNB2, PODXL, MTMR7, CNDP2,
ARID4B, PLXDC1, ECEL1, ITPR1, CDK10, ELF5, TCP10L3, SEC63, RNASEH2A, IL13RA1, C1orf116, JAK3, CACNA1I, RNF34, ITIH3, ITGBL1, INKA2, PLXNB1, SLC38A7, CD4, SLC22A1

Down-regulated or lower (85):
CLN3, EPHA7, DLG3, CENPM, BHMT2, DAXX, GP2, ERAP1, ZSCAN18, ABCA5, CASP3, BIN1, MAP2K7, BFAR, ESRRA, AP1S2, GTF2H4, TERF2IP, CD8B, CD81, PRKAR1B, F11R, DLG1, DNAJC4, FASTKD2,
ASGR2, BCKDK, CSTF1, IKBKE, UBE3C, TMCO1, ATP2A3, ASMT, RXYLT1, C6orf62, BCL10, CDADC1, GINS2, CCL18, CASP2, CCL5, SCARB1, CACNB1, PUM2, CELSR3, RAB27A, CREB3L1, EHMT1, ZSCAN2, GHITM,
DPYD, CCHCR1, ATG9A, CTNND1, CCL19, TBP, APOD, APOC4, HCN2, NMT1, RAC2, CRIM1, CSNK1A1, GP9, NALF2, NOSIP, TMEM259, BRCA2, ERLIN1, GATA3, DLGAP4, CTDP1, HEBP1, TIPARP, ABCB6,
ZMIZ1, DNAH17, CLUL1, NOX1, FBLN5, CASKIN2, AP1M2, ADM, HLTF, KDELR2
